Organism: Homo sapiens
Source: Enrichr library RummaGEO DrugPerturbations 2025
Set type: genes differentially expressed after treatment with a drug or compound
Resource: https://rummageo.com/

Up-regulated or higher (10):
- ADAM28 (ADAM metallopeptidase domain 28)
- ANKRD10 (ankyrin repeat domain 10)
- ASAP2 (ArfGAP with SH3 domain, ankyrin repeat and PH domain 2)
- FAM135B (family with sequence similarity 135 member B)
- FMN1 (formin 1)
- NRG1 (neuregulin 1)
- PLCXD2 (phosphatidylinositol specific phospholipase C X domain containing 2)
- RIGI (RNA sensor RIG-I)
- TBC1D4 (TBC1 domain family member 4)
- TRIM36 (tripartite motif containing 36)

Down-regulated or lower (7):
- ADGRL2 (adhesion G protein-coupled receptor L2)
- FTCDNL1 (formiminotransferase cyclodeaminase N-terminal like)
- KCNN2 (potassium calcium-activated channel subfamily N member 2)
- MEIS1 (Meis homeobox 1)
- PPFIBP1 (PPFIB scaffold protein 1)
- RNF220 (ring finger protein 220)
- ZNF521 (zinc finger protein 521)

Gene set: GSE94849 3 V 0 PINOMETOSTAT HUMAN
Study: GSE94849
